Organism: Homo sapiens
Source: PTMsigDB
Category: sites that change under a drug in P100 assays

Proteins with sites that go up (3):
- AHNAK (AHNAK nucleoprotein): S3426 up; PMID 099928
- DPF2 (double PHD fingers 2): S142 up; PMID 099928
- NFATC2IP (nuclear factor of activated T cells 2 interacting protein): S204 up; PMID 099928

Proteins with sites that go down (2):
- PFKP (phosphofructokinase, platelet): S386 down; PMID 099928
- ZNF672 (zinc finger protein 672): S187 down; PMID 099928

Signature: NERATINIB
